Perturbed factor: U2AF1 (DataSet_02_165)
Species: Homo sapiens
Database: KnockTF
Method: differential expression after knockdown or knockout of a transcription factor or cofactor; direction is not given

Most changed genes, in the source's order (499):
ABCC3, MAGED4, MAG, S1PR3, GNAO1, CES1P1, PCDH12, ALDH8A1, SH3BP4, CCDC154, PALM2AKAP2, SIPA1L2, WWC1, ITGA3, CALCRL, TNS3, IL33R, SEMA3E, F3, PLVAP, SRCIN1, NCR1, RUNX1T1, DGKI, CCL2,
TGFB1I1, TNC, EBF1, NOTCH3, ADAMTS17, ADAMTSL3, RELB, TMPRSS15, EGR2, ATP8B1, DNAH11, EDA2R, MYO1A, SLC38A3, MATN3, WDR72, MYO1H, TMPRSS9, LCN12, LAMA4, PAK6, SATB1, OVCA2, EGR3, MX1,
PDZD7, TNS4, KCNG1, XYLT1, BCHE, DYDC2, VASH2, HLA-DPA1, STC1, DHRS9, NKAIN1, PTGR1, GDPD4, F2RL1, TTC22, PPP2R2C, GGT5, TBC1D30, UBASH3B, IL7R, MYT1, SH3D19, PDE6B, PKNOX2, BTLA,
PHYHD1, RGS18, CORO1A, SLC25A10, EYA2, SLC9A7, KCNIP3, ABCA4, ANKDD1A, LPAR6, PEX11G, LTF, HKDC1, ARID5B, POPDC2, TPH2, PRTN3, SOX18, ATP10D, MESP2, SLCO3A1, ATP9A, ACSM2B, MAN1C1, GCM1,
SGCB, HIC1, ATP8A1, SERPINB8, TAFA2, TAPBPL, GEM, DSCR9, SLC22A17, PC, PRF1, DDX43, ALPK3, XKR6, VGF, PLXNA2, CHST7, WWTR1, TGM1, ARMC3, MAPK8IP2, HNF4A, SLC6A2, ATP13A4, SYT14,
IL17RD, BDH1, EFCAB6, HEY1, IKZF2, PSTPIP1, TMEM198, TMCO4, FER1L4, TINAGL1, ITGA10, TMEM221, UGT2B11, HSPA6, ARHGAP8, C1orf56, CRISPLD2, AQP9, MYLK4, ZNF628, PHLDA1, SPOCD1, HMCN1, C12orf75, FRMD4B,
SNORA24, FSD1, TLR1, RHBDF2, CFAP299, SPACDR, ABHD1, IL32, GRAMD1B, HES2, CHD5, NID1, TEK, ERMN, MMP13, DCDC2, PPP2R2B, CD200R1, PKHD1, LRRC25, COLQ, C10orf105, LOC100129138, TMEM200B, SPAG17,
RPS2P32, SEPTIN4, LBX2, CHRFAM7A, ADAM18, KRT79, GBP4, CKAP4, MEP1B, DOCK5, EFCAB5, COL4A2, FOS, FBXL9P, HDAC9, ODAD3, HBQ1, TRAF1, HOXD8, P4HTM, MPZL2, HPSE, CYP11A1, GUCY1B2, LARGE1,
POLN, PTX3, CD79A, CLIP4, ADCY4, ADAMTS13, DNASE1L2, CHST15, FBXW10B, FAM47E, MAP4K1, TLN2, MSH4, NKX3-1, IRS1, C9orf153, PYCARD, SCNN1A, ANKRD55, OPLAH, OLAH, GTF2IRD2, TBC1D10C, SDCBP2, ANTKMT,
CATSPERB, RTN4R, SLC4A8, AHRR, CAMK2A, ADAM11, RPH3A, VNN2, RNF112, SPOCK1, FRMD1, ALPL, SLC23A1, MMRN2, VWA1, SH2D5, PLN, DBIL5P, PPP1R1C, DDR2, HGD, GCNT1, LHPP, COBL, OXCT2,
GLOD5, TXK, CASC2, MORN1, NT5M, CD4, SH2D3C, TP63, ECHDC2, MFAP3L, SIPA1L3, FNTB, CRLF1, AMDHD2, SP6, EGR1, GNAT2, PAPPA, FLACC1, RGPD8, COL12A1, STAT4, VPS37D, FOXD3, ADAMTS9,
KIT, LDHD, C15orf62, FLT1, RYR1, TSPAN32, IRAG1, NPDC1, RGL1, CMTM7, CES5A, PLPP7, PLB1, PKD1L2, RSPH10B2, EYS, SCN8A, OR2H1, NR4A1, EPB41L1, ZNF775, ITGA2B, FANK1, H4C4, LEKR1,
CASKIN1, SLAIN1, SEMA3F, KCTD17, ROS1, JCHAIN, SCUBE2, OVGP1, SH3TC1, TNFRSF9, MYL5, CLMN, CXCR4, TMEM143, TTLL11, TFPI2, UPK1B, MNDA, MYRIP, TAS1R1, RTKN2, MAP3K13, PLEK, ADCY10, SERPINE1,
H2AC15, AKAP3, H2AC13, IZUMO1, GATM, NME3, ZNF22-AS1, RGS9, LAG3, FES, GPSM1, IL11, HAVCR1, DNAH6, LCT, KIF17, ARMH3, CRISPLD1, DPPA4, SOX4, BMP2, PDE6A, SORL1, FRAS1, LRRTM2,
NCAM1, TEKT5, DZIP1L, TPPP3, FZD6, FREM1, MCC, PURG, ZNHIT2, BOLA1, PRKD1, THSD4, GREB1, COL4A6, TMEM207, FAM106A, CRIP1, TSPYL3, MGC16275, OR13A1, SPIB, PAEP, TREML2, RHBDL1, COMTD1,
PIH1D2, H4C11, TRAPPC5, HSPB3, LIMS3, NUDT18, CGB2, CDH23, FAM171A2, WDR64, HSPA12A, OR4F21, RGS16, CGN, ROPN1L, CYP1A1, FGD2, PRR22, SP140, LRP5, C1R, FAM178B, TRNP1, AOX1, GLDN,
ADAM8, CCDC13, CLDND2, LRRC56, SIGLEC8, FADS6, LOC401127, PLXNB3, DNAI4, CDH7, SLC16A6, MTUS2, GATA4, CAGE1, SYTL3, AIFM3, PDF, PYCR3, NDUFB7, NPHS1, HAGHL, ITGB4, B4GALT6, SRR, MCRIP1,
STS, DSE, PLCZ1, ZP1, FABP6, FJX1, ACOXL, TRAPPC6A, DNAJA4, SIGLEC10, MYO7A, SYTL2, PTAFR, KCNK6, ACOT11, SULT2B1, HAPLN2, CCDC157, CUEDC1, GALK1, ACACB, C1QTNF12, OR51B2, ENC1, ALKBH7,
MFNG, NRXN2, SYPL2, EML5, MMP10, CELP, ARC, MLXIPL, SLC67A1, TSNARE1, RECK, MR1, JOSD2, CPE, RALGAPA2, TMEM125, FBXO2, COMT, AGFG2, ALDH3B1, ANKRD44, CLIP2, CDRT4, MPND, SLC16A5,
DKKL1, RNF113B, GAB4, CGB1, PDP1, TMEM92, ZFP42, TMEM139, ABCA9, RHPN1, CFAP95, CHI3L2, FCGR3A, FBXL14, MANEAL, RABEP2, FSTL4, SH2B2, ITIH3, OR1F1, S1PR5, TSPO, GPR183, FSTL5
